Organism: Mus musculus
Source: BioGRID ORCS
Library: Brie (mouse) (CRISPRn, knockout, Cas9)
Format: Pool, negative selection
Genes scored: 1555
Analysis: Log2 Fold Change (L2FC)
Study: Zhao H (2021), PMID 34879274

Hits (1555):
Fh1, Rhox4d, Rab35, Mrpl3, Mrps24, Mms22l, Romo1, Lonp1, Wdr75, Gm7361, Smc6, Usp37, Smc5, Mrpl22, Sympk, Gadd45gip1, Rpl7l1, Dhx36, Actr10, Wasf2, Tacc3, Scgb1b19, Taf1d, Ywhaz, Lyrm4,
Atp6v1h, Ppat, Usp1, H1f3, Naf1, H2al1f, Sppl3, Mrps18b, Gins4, Fbrs, Tra2b, Btbd35f4, Gsta5, Gclc, Ptpn23, Vmn1r219, Sash3, Nfyb, Rabif, Tipin, Ippk, Or1e21, Nelfcd, Nup62, Vps50,
Spata31e4, Rtcb, Lamtor3, Traip, Smc1a, Mrps2, Ankrd40, Nubp2, Cox10, Dnlz, Ptma, Ccnf, Mios, Zc3h8, Znhit3, Ankle2, Vps11, Gm15107, Msantd5f8, Tma16, Ripk1, Sfi1, Marchf5, Haus6, Gtf3c4,
Taf5l, Mrpl32, Ints8, Msto1, Srp68, Tpi1, Ccnq, Semp2l2b, Slbp, Timm10, Mrpl18, Vps53, Krtap9-21, Rbmx2, Rnf2, Ndufab1, Trmt61a, Slc39a7, Vmn1r79, H2al1n, Vmn2r33, Zscan4c, Slc31a1, Snapc4, Kpna2,
Btbd35f17, Rnasek, Nudcd3, Myl12b, Scgb1b29, 1110038F14Rik, Mup20, Amd1, Alyreffm5, Nfyc, Psmd4, Sem1, Pam16, Pramel57, Cdk6, Cstf1, Ptar1, Vmn2r102, Pik3r5, Ndufb10, Psmd1, Ssu72, Ska3, Naa20, Krtap4-21,
Tubgcp6, Fnbp4, Med13, Rasl2-9, Mvk, Hdac3, Krtap20-2, Rcc1l, Spag7, Zfp207, Gm38423, Ptbp1, Gm13275, Slc19a1, Eefsec, Cox4i1, Sly, Uri1, Usp7, Slx, Dynlt1a, Ago2, Tk1, Yeats4, Scgb2b17,
Arf6, Mrpl37, Gm14434, Aars2, Vmn2r36, Mmgt2, Ikbkg, Snapc3, Smg8, Hnrnph1, Aebp2, Psmg1, Sdhc, Krtap5-3, Exoc4, Srcap, Casp8ap2, Psmc1, Med15, Fxn, Brd4, Eif4e2, 2310057M21Rik, Dhps, Pde4b,
Ice1, Ahctf1, Nop9, Top3a, Krtap4-13, Pramel50, Btbd35f13, Mrps7, Arpc2, Gtf2b, Hus1, Pot1a, Lamtor4, Rpia, Dynlrb1, Qrsl1, Taf7, Mrpl57, Akirin2, Cox18, Or2y10, Glce, Cherp, Ap2b1, Vmn2r48,
Gm13277, Osbpl9, Ubl5b, Rtf2, Gm14393, Exosc9, Bub1, Dcaf13, Rptor, Thoc2, Vmn1r200, Cyth1, Pgd, Mrps25, Ppm1d, Rmp24, Hsp90ab1, Cpsf6, Smn1, Yars2, Defa36, Grpel1, Abcb7, Ggnbp2, Spock2,
Prdm10, Gm5935, Btbd35f14, Cog1, Vmn1r104, Krt39, Tada3, Atp6v1e1, Rbck1, Mgat1, Stat5a, Krtap10-20, Rfk, Mphosph6, Psmc6, Msantd5f4, Gnl3l, Mrpl44, Sbds, Aurkb, Prune1, Stx12, Sec31a, Tomm20, Wars2,
Sprr2a2, Tfb2m, Or5b112, Uxt, Yy1, Cdk12, Ppp2r3c, Pdcd2, Msantd5f1, Nhp2, Fthl17d, Strip1, Aco2, Zpr1, Dhx15, Dnajc17, Mthfd1, Lce1g, Lce1i, Eif3a, Krtap4-8, D8Ertd738e, Wdr77, Gfer, Mdm4,
Uqcrq, Rbm42, Ttc1, Gemin6, Rsl1d1, Uqcrb, Ciapin1, Rfc1, Kat5, Mrpl36, Bnip1, Ccl21d, Gtf2a2, Rbm27, Bccip, Mau2, Pias1, Suz12, Cpox, Mrps27, Msantd5f10, Picalm, Cul1, Incenp, Slmap,
Dcaf1, Vma12, Srp54a, Pes1, Mrps18a, Gdi2, Tubgcp5, Mup1, Dctn3, Psmd13, Slc25a1, Btbd35f21, Cep57, Nvl, Tsen34, Dcaf7, Nsf, Mrpl38, Ndor1, Trir, Nop10, Haus8, Scgb1b7, Ogt, Cdk11b,
Uqcc3, Ints7, Ddx18, Jtb, Gm15097, Cops4, Brca1, Cdc26, Brd2, Chmp3, Rbm28, Elob, Rpl28, Rnaseh2b, Nup43, Gml2, Gemin8, Ccl21b, Brf2, Steap3, Gm10375, Gtf2h4, Utp20, Gemin2, Psmd8,
Mtor, Fdx2, Cenpe, Taf5, Ercc2, Chordc1, Hnrnpc, Mtrr, Med26, Rbpj, Dctn1, Cope, Pdcd2l, Dot1l, Snrnp35, Uspl1, Dhdds, H2ac19, Isca1, Vps16, Rpl29, Gtf3a, Uqcc1, Rfc3, Cdc5l,
Cap1, H1f4, Rpf1, Vmn1r160, Thoc1, Polr1h, Sec23b, Ppp6c, Vps54, Wac, Snapc1, Ppp1r10, Cdca5, Dld, Trrap, Dgcr8, Tdpoz7, Pelo, Tab2, Hapstr1, Lsm6, Ebna1bp2, Rps19bp1, Mcm7, Srpra,
Ppil1, Tsen54, Gm15127, Taf12, Med21, Cog2, Defa40, Adar, Kri1, Mup8, Snf8, Rps27rt, Mrpl41, Meaf6, Gm15085, Sgf29, Alas1, Urb1, Etnk1, Gemin4, Samm50, Ccnh, Usp5, Cops6, Gle1,
Zbtb8os, Pold3, Nelfa, Cenpc1, Ddost, Trp53rkb, Mcm3ap, Ubap1, Vmn2r30, Slxl1, Isy1, Luzp4, Armh3, Pop1, Hmgb1, Smarce1, Acd, Wdr7, Cactin, Rmp64, Sgo1, Nudc, Nol12, Pramel39-ps, Slc2a9,
Clspn, Oxa1l, Pwp1, Med14, Mtr, Hyou1, Trpm7, Cox11, Ddx52, Vmn1r148, Rps27, Zmat2, Prmt1, Rabggta, Exosc2, Fech, Gon4l, Zcchc9, Pkm, Nampt, Krtap5-20, Nup93, Lsm11, Pnkp, Ppp2ca,
H2ac21, Impdh2, Defa25, Cep192, Tmem258, Huwe1, Rpap2, Pold1, Kansl2, Vars2, Tnfaip3, Ccdc174, Chaf1a, Cdk7, Vps41, Med8, Mup9, Pnn, Ticrr, Rcc1, Cfap298, Vmn1r114, Gimap1, Cinp, Pop4,
Tango6, Gon7, Tfdp1, Lsm3, Stx5a, Vps39, Tsen15, Cdc123, Etf1, Lsg1, Suds3, Brix1, Cdc40, Eapp, Mrto4, H2bc27, Ggps1, Rpp21, Dnttip2, Gm5622, Prim2, Pgam1, Pum3, Trappc11, Noc3l,
Nrbp1, Trappc1, Ilf2, Cds2, Ppp1cb, Utp25, Srp54b, Gm15114, Cops3, Rpl27, Alg14, Cmip, Dhx38, H2ac12, Chd4, Gmps, Speer4a3, Rab10, Sacm1l, Uqcc2, Polr3d, Dmxl1, Rft1, Kin, Rbm14,
Alyreffm7, Upf1, Timm44, Dohh, Slc25a22, Dmap1, Ccl19, Recql4, Rab7, Spdl1, Abce1, Ncapd2, Psmd14, Btbd35f1, Phax, Ppp4c, Sprr2a1, Gins3, Vps52, Snap23, Hnrnpa1, Snapc2, Pwp2, Npm1, Rhox3e,
Acsl4, Btf3, Vmn1r251, Esco2, Nubp1, Vmn2r38, Med4, Ccdc86, Stag2, Chmp2a, Kazald1, Smc2, Eaf1, Eprs1, Gm10377, Inpp5k, Gtf2a1, Letm1, Ppp1r2, Utp15, Polr2d, Cdc45, Exoc1, Mrpl20, Atr,
Nob1, Bud13, Defa30, Dis3, Gemin5, Fdps, Pramel42, Polr2j, Ppp1r12a, Kmt2a, Ciao2b, Srsf11, Ttk, Fthl17e, Tbcd, Srfbp1, Srp19, Rhox3g, Pi4kb, Defa37, Hccs, Atp6v0e, Vmn1r119, Gart, Exosc7,
Drosha, Mepce, Ttf1, Psmb7, Vmn1r122, Uhrf1, Exosc3, Sae1, Spcs2, H3f3a, Eif2b5, Sars2, Arglu1, Sde2, Vps45, Cenatac, Rpa2, Ywhae, Sys1, Vmn1r158, Slc7a1, Tprkb, Ddx49, Jak3, Rhoa,
Sap18, Sh3gl1, Polr1e, Sbno1, Rfc2, Noc4l, Thoc5, Map3k7, Cnbp, Txnrd1, Slc3a2, Pi4ka, Fbxo5, Eif2b4, Mcm2, Nup214, Cenpa, Afg2a, Gm3488, Pramel60, Cenpm, Cwc15, Eif3c, Zfp1009, Ciao1,
Dynlt1f, Nup98, Aurka, Cnot10, Eif2s3x, Prpf38b, Ercc3, Lsm5, Haus1, Runx3, Cox15, Csnk2b, Dctn2, Pcyt1a, Aqr, Or13l2, Cstf3, Rbm17, Hnrnpl, Cenpw, Firrm, Ykt6, Nelfb, Nedd8, Gm5458,
Cdc37, Fen1, Gbf1, Smg5, Atp6v1d, Batf3, Tomm40, Speer1m, Mis18a, Lage3, Chmp4b, Cycs, Anapc4, Rplp1, Spin2d, Tnpo3, Cox6c, Bms1, Dnaja3, Polr2f, Rprd1b, Pmpca, Rad21, Nol6, Polr3c,
Gm5795, Cog8, Prpf3, Mrps34, Actr2, Timm29, Slc7a6os, Clns1a, Lias, Vmn2r42, Bud23, Mcm3, 5031410I06Rik, Med10, Wdr5, Rpp38, Polr2e, Pwwp4c, Rbx1, Sec16a, Nsmce3, Gmnn, Pfn1, Cflar, Osbp,
Ep300, Eif3f, Ppil4, Gosr2, Qars1, Terf1, Chd8, Mybbp1a, Wdr46, Copg1, Mms19, H4c12, Vmp1, Myl12a, Mzt1, Ccnk, Taf2, Rbm19, Orc5, Riok1, Exoc7, Ngdn, Sdhb, Eef1g, Osgep,
Haus5, Dctd, Ints9, Ess2, Potefam3e, Urod, Thap11, Nucleolin, F8a, Rpa1, Speer1h, Psmd2, Ddx46, Iars2, Eif3m, Actb, Plrg1, Gm4567, Atp6v1f, Nup88, Get1, Sec13, Nsa2, Wdr12, Mrpl4,
Rnaseh2a, Copz1, Pisd, Haus7, Caml, Polr2a, Vps18, Haus3, Mcrs1, Lrr1, Get3, Il2ra, Gatc, Hnrnpa3, Gm15093, Ints11, Gimap5, Rnf31, Trappc5, Polr1g, Wars1, Tubgcp4, Usp36, Ssrp1, Htatsf1,
Gm10408, Med22, Csnk1a1, Prmt5, Anapc1, Las1l, Vmn1r132, Tbl3, Eif4e, Rbbp6, Eef1e1, Pak1ip1, Abcf1, Gar1, Actl6a, Tmx2, Tbca, Fnta, Rpp14, Snrpd2, Psmg3, Nedd1, Idi1, Hmgcs1, Gnl2,
Topbp1, Mars2, Pelp1, Ube2i, Pfdn6, Grwd1, Imp4, Ddx21, Prkar1a, Ddx55, Vmn1r101, Nuf2, Polr3f, Polr3k, Aatf, Srp72, Sptlc2, Snrnp25, Alg13, Pno1, Gtf2h3, Exoc8, Cmpk1, Txn1, Crcp,
Eif5, Exosc5, Rabgef1, Vmn1r253, Nol10, Vmn1r135, Pdcd7, Atrip, Arf1, Hypk, Haus4, Pola2, Cpsf3, Tomm22, Sap30bp, Nploc4, Dhx8, Eif1ad, Gmppb, Golt1b, Med30, H2ac7, Gm3500, Gps1, Ppil2,
Sf3b4, Tonsl, Gm5796, Supt4a, Nop53, Gins1, Scfd1, Pold2, Med20, Ldha, Pfas, Mrpl12, Esf1, Anapc5, Gm9758, Taf1c, Eif5b, Sfswap, Tars1, H3c15, Uqcrfs1, Ddx56, Prpf31, Nxf1, Arpc4,
Hars1, Nop2, Cd320, Psmd11, Pop7, Phb1, Ythdc1, Prc1, Ftsj3, Xrn2, Fadd, Dars1, Vmn1r151, Pnpt1, Exosc8, Cdc6, Kars1, Mphosph10, Vmn1r183, Nup54, Pdrg1, Psmd7, Mup16, Paics, Gpkow,
Tkt, Nudt21, Sart3, Mfap1a, Numa1, Alg1, Dbr1, Terf2, Orc1, Bap1, Glmp, Lsm7, Gars1, Eif2s2, Rnf40, Srbd1, Fam50a, Wdr3, Gtf2e2, Utp11, Pkmyt1, Eef2, Stat5b, Gm10413, Eif4a1,
Psmd6, Cenpn, Kif23, Utp23, Ecd, Nol11, Gm6902, Rpap1, Aars1, Ak2, Ddx27, Rrn3, Dclre1b, Gm10147, Sephs2, Rnf20, Abt1, Psmg4, Polr1c, Nop14, Dimt1, Vmn2r41, Dctn6, Hjurp, Tsg101,
Emg1, Btbd35f11, Dync1h1, Metap2, Fignl1, Junb, Mak16, Chaf1b, Gtf3c1, Rbm25, H4c8, Kdsr, Gnl3, U2af1, Stk11, Urb2, Prpf6, Rrp1, Med7, Tubgcp2, Gm10220, H3c14, Cox7b, Spout1, Polr1d,
Gfpt1, Med12, Cnot1, Sumo2, Trmt112, Thoc3, Cnot3, Fip1l1, Utp18, Iars1, Gpn2, Nup58, Atp6v0d1, Ddx24, Myc, Ezh2, Ipo13, Gm10662, Gspt1, Pafah1b1, Ctr9, Rpl36a, Smg1, Gtpbp4, Trp53rka,
Vmn1r126, H4c4, Snip1, Anapc10, H3c3, Uba2, Cct2, Pgm3, Yrdc, Ciao3, Pcid2, Cdan1, Tpr, Noc2l, G6pdx, Utp6, Gm20604, Anapc2, Ndc80, Prpf40a, Timeless, Snrnp70, Psma7, Espl1, Spin2j,
Ddx10, Myh9, Wdr36, Rack1, 1700001F09Rik, Cdc73, U2af2, Tuba1a, Lsm8, Pop5, Ddx23, Supt5, Nipbl, Sdhd, Vmn2r47, Gm10406, Speer4e2, Nop58, LTO1, Uqcrc2, Hspa9, Nup107, Ncbp2, Lsm4, Rtf1,
Mettl16, Prpf38a, Cebpz, Fbl, Snw1, Hspe1, Vmn1r257, Ipo7, Sf3b6, Kif11, Stx4a, Fam32a, Dkc1, Sars1, Cog4, Vars1, H2ac25, Fbxw11, Rpf2, Slu7, Pdcd11, Dpagt1, Tsr1, Ap2m1, Speer4c1,
Cdt1, Guk1, Nom1, Rpn1, Txnl4a, Polr1f, Dhx16, Tinf2, H2aj, Dbpht2, Sec61a1, Vcp, Nars1, Sprtn, Pmpcb, Dync1i2, H2bc3, Copb2, Mcm4, Snrpe, Cbfb, Uqcr10, Vmn1r139, Ppp2r1a, Rrs1,
Vmn2r44, Pfdn2, Ncbp1, H2bc14, H2ac8, Psma3, BC061237, Cct3, H2ac15, Arcn1, Psmc5, Vps51, Eif3i, Zfp830, Exosc10, Sf3a3, Ss18l2, Men1, Cdca8, Rrp9, Speer4a2, Psmb1, Nsl1, Gm5891, Gm2897,
Prpf4, Dhx37, Nop16, Bop1, Cars1, Alyref, Nup205, Preb, Psma1, Oip5, Psmc2, Uqcrc1, Sf3a2, Slc7a5, Imp3, Wee1, Scap, Hnrnpk, Supv3l1, Gm3558, Pole2, Alg11, Ect2, H4c11, Vmn1r243,
Tubg1, Tcp1, Timm23, Mdn1, Rfc4, Triap1, Nle1, Tardbp, Pcyt2, Nat10, Copa, Psmd3, Vmn2r40, Racgap1, Zfp335, Srp9, Ubtf, Cwc22, Ufd1, Sp140l1, Trappc8, Dnmt1, Smc4, Nkap, Ruvbl2,
Polr3e, H4c18, Polr3b, Sf1, Usp39, Tsr2, Polr2i, Mastl, Utp4, Gm1993, Rrp7a, Prelid1, Vps25, Nifk, Pgk1, Psmc4, Yars1, Atp6ap1, Wdr18, Nup85, Wdr74, Dna2, Rad1, Nxt1, Ap1m1,
Paf1, Snrpd1, H4c6, Btbd35f28, Mars1, Cpsf4, Sdha, Polr2h, Rfc5, Anapc11, Ogdh, Atp6v1a, Tut1, Polr3h, Eif3g, Ap2s1, Clp1, Atp1a1, Top2a, Ahcy, Gins2, Brf1, Nutf2, Mcm5, Naca,
Krr1, Dlst, Il2rb, Farsb, Rps17, Ddx47, Ddx41, Mbtps1, Dhfr, Cpsf2, Prim1, Prpf19, Cct8, Gm1979, Srsf3, Spc24, Tex10, Rbm22, Chmp6, H4c1, Nfs1, Vmn1r128, Eif3b, Nus1, Birc5,
Eif2b2, Gm3411, Ctdp1, Cct7, Nop56, Rps26, Rps25, Rpa3, Snrpg, Farsa, Nmd3, Psma2, Rsl24d1, Capzb, Pole, Srsf2, Pabpc1, Erh, Rps18, Rpl31, Bysl, Ckap5, Magoh, Dad1, Alg2,
Psma5, Dhx33, Igbp1, Hnrnpu, Jak1, Sp140l2, Kpnb1, Psma4, Eif6, Znhit2, Rpl10, Potefam3b, H2bc9, Psmb3, Sfpq, Xpo1, H2ac23, Rnpc3, Exosc4, Nup160, Xab2, Mcm6, Sdad1, Ran, Eif3d,
H4c2, Nup155, Polr3a, Rpl13, Cdk1, Gm4836, Cad, Gm14632, Psmb2, Btbd35f18, Smc3, Vmn1r107, Supt6, H2ac6, Trappc4, Aamp, Eef1a1, Wdr1, Banf1, Gpn1, Wdr70, Cse1l, Snrpa1, Med11, Dnm2,
Supt16, Tubb5, Mfap1b, Rrp12, Hcfc1, Cdc23, Mmachc, H3c13, Ruvbl1, Rpl5, Rps2, Rpl18a, Cpsf1, Cyc1, Rpl14, Lsm2, Rps23rg1, Mdm2, Rps23, Cct4, H3c2, Ubl5, H3c1, Sf3b1, H2ac13,
H3c6, Polr2g, Rpl11, Atp6v1g1, Rae1, Prpf8, Tuba1b, Cdc16, Umps, Atp6v1b2, Napa, Rabggtb, Dut, Tfrc, Gapdh, Mtrex, Dhodh, Pabpn1, Bub3, Sf3a1, Potefam3a, Gpx4, Snrnp200, H4c17, Cltc,
Rps11, Cdc20, Eftud2, Uba52, Rps12, Ddx54, Polr2b, Rps28, Cdk9, Rangap1, Pola1, Eif2s1, Orc6, Gm17019, Flvcr1, Tbcc, Irf4, Sf3b2, Rps3a1, Rpl10a, Polr1b, H2ac20, Rpl24, Crnkl1, Polr2l,
Psma6, Polr2c, Rpl35, Mat2a, Eif4a3, Rad9a, Hgs, 9030624G23Rik, H2ac4, Puf60, Ppan, Snrpd3, Rpl23a, Rps10, Snrpb, Cct5, Nip7, Sf3b3, Rpl38, Rps21, Atp6v0b, H3c7, Uba1, Dtymk, Smu1,
H2ac11, Il2rg, Rpl30, Pcna, Atp6ap2, Rps24, H2ac24, H2bc7, Gm5148, Rrm2, Rps5, Rpl7a, H3c8, Rps29, Rpl21, Rpl35a, Rps15a, Rps6, Rbm8a, Phb2, Hspa5, Prelid3b, H3c4, Chek1, Phf5a,
Aldoa, Snu13, Atp6v0c, Wdr43, Rpl12, Rpl34, Rpl32, Rpl37a, Hspa8, Heatr1, Sf3b5, Rps7, Tyms, Rps19, Rps9, Rpsa, H2ac22, Rps27a, Rps16, Rps20, Rpl3, Srsf1, Rps3, Fau, Rpl7,
Rplp0, Rpl6, Rpl4, Rps15, Rpl19, H2bc22, Rrm1, Rpl37, Psmb4, H3c10, Rps8, Rpl36, H2bc11, Snrpf, Plk1, Tuba1c, Rpl27a, Rps13, H2bc15, Rpl15, Rplp2, Rps14, Rpl9, Rpl23, Rpl8,
Rpl18, H2bc12, Rps4x, Rpl26, Rpl17

Screen: Cell-essential genes in OT-I cells, Interleukin-2 (IL-2)
Hit genes represent sgRNAs that are depleted in OT-I cells, suggesting that KO of the gene results in decreased growth and the gene is essential for normal CD8 T cell expansion in vitro
Cells: OT-I cells (Cytotoxic T-lymphocyte (CD8+ T cells))
Setup: Cytokine exposure, 7 Days, Interleukin-2 (IL-2)
Phenotype: cell proliferation
